Amikacin-20 mg/kg in Saline-Rat-Bone marrow-1d
Rattus norvegicus, Enrichr library DrugMatrix

Set type: genes differentially expressed in rat or human cells and tissues after a compound
Resource: https://ntp.niehs.nih.gov/drugmatrix/

Up-regulated or higher (296):
Abcb10, Abhd8, Abi1, Adora3, Alad, Alox15, Alox5ap, Ankrd10, Anp32e, Anxa1, Ap1s2, Ap2m1, Arhgdib, Arhgef3, Asns, Atad2, Atosb, Atp1b3, Atp5mc2, Atp5pb, Atp5po, Atp6ap2, Babam2, Banf1, Baz1a,
Bri3, Brox, Bzw1, C17h6orf62-ps1, C1h11orf58, C1qa, C1qc, Calm2, Capn15, Cavin2, Ccnl1, Ccnt2, Cd36, Cd48, Cd53, Cd63, Cdca8, Cdk1, Cdkn2c, Cdv3l1, Ceacam1, Cep85, Cept1, Cggbp1, Chd3,
Ckap5, Clec4a3, Clic2, Clns1a, Cltc, Cmpk2, Cnppd1, Copa, Cox5a, Cox7b, Cr1l, Cs, Ctss, Ctsz, Cul3, Dapk1, Ddx27, Ddx42, Dek, Dlgap5, Dock8, Dot1l, Dstn, Dynll1, Eif4g2,
Emb, Eri1, Etnk1, F5, Fam174a, Fam76a, Fancd2, Fbh1, Fbxl5, Fcna, Fcnb, Fech, Fem1b, Fgl2, Fhl1, Flna, Fnbp4, Gclc, Ggh, Ghdc, Git2, Glcci1, Glod5, Glul, Gmfg,
Golga7, Gpbp1, Gsta2, Hacd2, Hck, Hectd1, Hemgn, Hipk1, Hmga2, Hnrnpa1, Hnrnpm, Hp, Hp1bp3, Hrg, Hsbp1, Icam2, Ifit1, Igfbp5, Ilk, Impact, Incenp, Inhbe, Irak1, Itgb2, Itm2c,
Itpa, Ivns1abp, Jtb, Kansl1l, Katnbl1, Kcnn4, Kdelr2, Kel, Khdc4, Klf6, Pnp, Lars1, Lbr, Lcn2, Ldha, Lig4, LOC366772, LOC685548, Lsp1, Lyz2, Macroh2a1, Map4k2, Mat2b, Mcm3ap, Med1,
Mki67, Mknk1, Mrps5, Msl1, Msl2, Myh9, Ndel1, Nedd4, Cbfb, Nlgn2, Nnt, Notch2, Npc2, Npm1, Nptxr, Npy, Numa1, Numb, Nxt1, Osbpl9, Oser1, Ostf1, P4hb, Papola, Pcna,
Pdia3, Pgam1, Pgap6, Pias1, Pilrb2l2, Plrg1, Pnrc2, Pole, Polr2g, Ppp1cb, Ppp1cc, Ppp2r1b, Ppp4r1, Prc1, Prdx2, Prelid1, Prg2, Prpf39, Prph, Prr14, Psma6, Psmc1, Psme4, Ptcd3, Ptprc,
Ptpro, Pts, Pttg1ip, Pum1, Rab6a, Rab8b, Rack1, Rasa3, Rb1, Rbm39, Resf1, RGD1561181, RGD1564906, Rheb, Rmi1, Rnf139, Rpl10, Rpl10a, Rpl12, Rpl23, Rpl29, Rpl32, Rps19, Rps3a, Rps6,
Rraga, Sart3, Scamp2, Sdcbp, Sdhb, Selenof, Selenop, Septin5, Serpini2, Shmt2, Sirt7, Slain2, Slc25a3, Slc38a2, Sltm, Snrpel1, Snx3, Sod1, Spcs3, Sptbn1, Srgn, Srsf5, Stk10, Stradb, Stt3b,
Sub1, Supt16h, Swi5, Taldo1, Tarbp2, Tent2, Tfrc, Tgfbr1, Thada, Timm23, Tln1, Tmed10, Tmed2, Tmed7, Tmed9, Tmem14c, Tmem50a, Tmpo, Tomm22, Tpm4, Tpr, Tprg1l, Trak2, Tram1, Trim5,
Tspan8, Ttn, Ttyh3, Txnip, Tyms, Uck1, Urah, Urod, Uso1, Usp3, Usp33, Vdac3, Vim, Vps25, Wapl, Wdr13, Wipf1, Xpo7, Ypel4, Ythdf3, Zfx

Down-regulated or lower (304):
Abcf2, Abtb1, Akr1a1, Akt2, Alas2, Amfr, Anapc11, Anapc15, Anp32a, Apeh, Arf4, Arf5, Arl5c, Arrdc1, Atg101, Atp5f1a, Atp5f1c, Atp5f1d, Atp5mc3, Atp6v0b, B3GNT1, Bap1, Baz1b, Bcas2, Bnip3l,
Brd2, Brk1, Bsg, Btf3, Btg2, Bysl, C1h9orf40, C1qbp, Ca2, Calm3, Carhsp1, Cbx5, Ccl6, Ccni, Cd37, Cd74, Cdc50a, Cdca4, Cdh1, Cdr2, Chordc1, Ciao2a, Cib1, Cic, Clk3,
Cln6, Clta, Cnn2, Cnot8, Col10a1, Commd8, Copb2, Cops9, Copz1, Cotl1, Cox7a2l, Creg1, Creld2, Cstb, Ctdsp1, Cxcl12, Cxxc5, Dcps, Ddx39a, Ddx54, Dennd5a, Dkc1, Dnajc9, Dnmt1, Dohh,
Dpp7, Dus1l, Ece1, Eef1b2, Eef1g, Eif2s1, Etf1, Etfb, Ewsr1, Exosc7, Fam111a, Fam120a, Fam89b, Farsb, Fbl, Fcmr, Fen1, Fkbp11, Fmnl1, Fmnl3, Fth1, Fundc1, Furin, Fxr2, Gata1,
Gda, Gnb1, Gpsm3, Guk1, Gusb, H2az2, Hal, Haus4, Hbs1l, Hcfc1r1, Hdac1, Hk1, Hmbs, Hmgb1, Hmgb2, Hmgn1, Hmox1, Hprt1, Hspa5, Hspa8, Hspe1, Hypk, Ibsp, Id3, Ikzf5,
Jak3, Jchain, Kdelr1, Kgd4, Khk, Lamtor2, Lamtor4, Lcp1, Lgals3bp, Lig1, Limd2, Lsm5, Luc7l2, Lyar, Lyl1, Lypla2, Maf1, Manf, Mbd3, Mdc1, Memo1, Mfn2, Mgat3, Mgst1, Mier1,
Mif, Minpp1, Mkrn1, Mmp14, Mpnd, Mpp1, Mrfap1, Mrpl16, Mrpl32, Mrpl43, Mrpl53, Mrps12, Mrps14, Mrps35, Msrb1, Mta2, Mvd, Mvk, Mybl2, Nap1l1, Nap1l4, Ncaph2, Ncln, Ndufa5, Ndufb8,
Ndufs7, Nkg7, Nop10, Nsun2, Nup210, Oas1k, Pacc1, Park7, Pcbp1, Pck2, Pmvk, Pnpla2, Polr2i, Ppa1, Ppp1r9b, Ppp2cb, Prcc, Prf1, Prkd3, Prpf38b, Prpsap2, Psma4, Psmb10, Psmb3, Psmb4,
Psmc4, Psmd13, Psmd2, Psmd3, Psmd4, Ptpa, Ptpn18, Puf60, Rab4b, Ran, Rassf5, Rbm17, Rbm22, Rbm3, Rbm8a, Rexo2, Rfc3, RGD1563521, Rnf10, Rnps1, Rpia, Rpl39, Rpl6, Rps10, Rps11,
Rps15, Rps17, Rps20, Rps8, Rrp1, Rsad2, RT1-Da, RT1-DMb, S100a4, Scoc, Sdf2l1, Selenow, Septin1, Septin9, Serbp1, Sert1, Sf3b2, Sh3bgrl3, Slc66a2, Smad5, Smap2, Sms, Snrpb, Snw1, Sparc,
Spop, Spp1, Ssr2, Stk38, Stmn1, Sumo3, Tacc3, Tacr1, Tagln2, Tardbp, Tbca, Tceal8, Tcof1, Timm13, Tk1, Tmcc2, Tmem134, Tmem176a, Tmem256, Tor1aip1, Tp53, Tpcn1, Tpt1, Trappc1, Trappc10,
Trim28, Trir, Tsc22d4, Ttc1, Tuba1b, Tubb5, Uba2, Ube2b, Ubxn6, Ucp2, Usf2, Vdac2, Vps51, Vps72, Vsir, Wbp2, Wdr1, Wdr18, Wdr83os, Ybx1, Ybx3, Yipf5, Ypel3, Ythdf1, Ywhah,
Zfand6, Zfp36l1, Zfp36l2, Zmat2
